Set: BRD-K25737009_-666_SNUC4_6.0_h_40.0_um
Species: Homo sapiens
Database: Harmonizome dataset LINCS L1000 CMAP Signatures of Differentially Expressed Genes for Small Molecules
Set type: small molecule perturbation
Association: gene-small molecule associations by differential expression of gene following small molecule perturbation
Measurement: gene expression by L1000 assay

Increased expression (106):
- STX1A (syntaxin 1A)
- KRT17 (keratin 17)
- DST (dystonin)
- CD55 (CD55 molecule (Cromer blood group))
- TUFT1 (tuftelin 1)
- VEGFA (vascular endothelial growth factor A)
- CSTA (cystatin A)
- ANOS1 (anosmin 1)
- RNF167 (ring finger protein 167)
- BAG3 (BAG cochaperone 3)
- EVI2B (ecotropic viral integration site 2B)
- ZBTB43 (zinc finger and BTB domain containing 43)
- DDIT3 (DNA damage inducible transcript 3)
- KRT7 (keratin 7)
- KLHL24 (kelch like family member 24)
- IGF1 (insulin like growth factor 1)
- CSGALNACT1 (chondroitin sulfate N-acetylgalactosaminyltransferase 1)
- KLF4 (KLF transcription factor 4)
- S100P (S100 calcium binding protein P)
- SNAI2 (snail family transcriptional repressor 2)
- UBXN4 (UBX domain protein 4)
- S100A8 (S100 calcium binding protein A8)
- ASNS (asparagine synthetase (glutamine-hydrolyzing))
- RIPK2 (receptor interacting serine/threonine kinase 2)
- TACSTD2 (tumor associated calcium signal transducer 2)
- SCGB1D2 (secretoglobin family 1D member 2)
- KLF2 (KLF transcription factor 2)
- H1-2 (H1.2 linker histone, cluster member)
- CSGALNACT2 (chondroitin sulfate N-acetylgalactosaminyltransferase 2)
- MAN2A1 (mannosidase alpha class 2A member 1)
- EIF4G1 (eukaryotic translation initiation factor 4 gamma 1)
- C6orf62 (chromosome 6 open reading frame 62)
- EIF5A (eukaryotic translation initiation factor 5A)
- TNFAIP3 (TNF alpha induced protein 3)
- ANXA3 (annexin A3)
- CYTH1 (cytohesin 1)
- TSC22D3 (TSC22 domain family member 3)
- HSPA13 (heat shock protein family A (Hsp70) member 13)
- WARS1 (tryptophanyl-tRNA synthetase 1)
- SAT1 (spermidine/spermine N1-acetyltransferase 1)
- SHMT2 (serine hydroxymethyltransferase 2)
- FHL2 (four and a half LIM domains 2)
- DNAJB9 (DnaJ heat shock protein family (Hsp40) member B9)
- MTMR11 (myotubularin related protein 11)
- CXCL8 (C-X-C motif chemokine ligand 8)
- SCGB2A1 (secretoglobin family 2A member 1)
- DLK1 (delta like non-canonical Notch ligand 1)
- MAP7 (microtubule associated protein 7)
- SEMA3C (semaphorin 3C)
- HERPUD1 (homocysteine inducible ER protein with ubiquitin like domain 1)
- LTF (lactotransferrin)
- ANK3 (ankyrin 3)
- MAP1B (microtubule associated protein 1B)
- RBP1 (retinol binding protein 1)
- BMP2 (bone morphogenetic protein 2)
- NRGN (neurogranin)
- AREG (amphiregulin)
- AQP1 (aquaporin 1 (Colton blood group))
- RASSF2 (Ras association domain family member 2)
- PMAIP1 (phorbol-12-myristate-13-acetate-induced protein 1)
- SLC7A11 (solute carrier family 7 member 11)
- EXT1 (exostosin glycosyltransferase 1)
- DSP (desmoplakin)
- CXCL2 (C-X-C motif chemokine ligand 2)
- LIMCH1 (LIM and calponin homology domains 1)
- ITGA6 (integrin subunit alpha 6)
- NTRK2 (neurotrophic receptor tyrosine kinase 2)
- TPD52L1 (TPD52 like 1)
- DDIT4 (DNA damage inducible transcript 4)
- LAMB3 (laminin subunit beta 3)
- EGFR (epidermal growth factor receptor)
- ATF3 (activating transcription factor 3)
- ZNF451 (zinc finger protein 451)
- CD24 (CD24 molecule)
- SUCO (SUN domain containing ossification factor)
- LARP6 (La ribonucleoprotein 6, translational regulator)
- G0S2 (G0/G1 switch 2)
- CLGN (calmegin)
- GFPT1 (glutamine--fructose-6-phosphate transaminase 1)
- GATA6 (GATA binding protein 6)
- MAPKAPK5 (MAPK activated protein kinase 5)
- GADD45A (growth arrest and DNA damage inducible alpha)
- DSC2 (desmocollin 2)
- CDH11 (cadherin 11)
- SUPV3L1 (Suv3 like RNA helicase)
- SFRP4 (secreted frizzled related protein 4)
- LGALS8 (galectin 8)
- COL14A1 (collagen type XIV alpha 1 chain)
- NEFL (neurofilament light chain)
- ALCAM (activated leukocyte cell adhesion molecule)
- GRB10 (growth factor receptor bound protein 10)
- KRT6A (keratin 6A)
- SST (somatostatin)
- MYO6 (myosin VI)
- SLC38A1 (solute carrier family 38 member 1)
- CA2 (carbonic anhydrase 2)
- BTG1 (BTG anti-proliferation factor 1)
- MARS1 (methionyl-tRNA synthetase 1)
- NIBAN1 (niban apoptosis regulator 1)
- TIMP1 (TIMP metallopeptidase inhibitor 1)
- IRF8 (interferon regulatory factor 8)
- KRT14 (keratin 14)
- CHIC2 (cysteine rich hydrophobic domain 2)
- STAR (steroidogenic acute regulatory protein)
- RGS5 (regulator of G protein signaling 5)
- SCGB2A2 (secretoglobin family 2A member 2)

Decreased expression (55):
- 1060P11.3
- ACTG2 (actin gamma 2, smooth muscle)
- AHCY (adenosylhomocysteinase)
- ALDH1A1 (aldehyde dehydrogenase 1 family member A1)
- AMACR (alpha-methylacyl-CoA racemase)
- APOD (apolipoprotein D)
- B3GNT1
- C1QTNF3 (C1q and TNF related 3)
- CA12 (carbonic anhydrase 12)
- CANT1 (calcium activated nucleotidase 1)
- CD59 (CD59 molecule (CD59 blood group))
- CLCA1 (chloride channel accessory 1)
- COLEC12 (collectin subfamily member 12)
- CTSB (cathepsin B)
- DAB2 (DAB adaptor protein 2)
- DAG1 (dystroglycan 1)
- DCT (dopachrome tautomerase)
- EIF1AY (eukaryotic translation initiation factor 1A Y-linked)
- ENO2 (enolase 2)
- EPN2 (epsin 2)
- ETV1 (ETS variant transcription factor 1)
- FABP5 (fatty acid binding protein 5)
- FCGBP (Fc gamma binding protein)
- FN1 (fibronectin 1)
- GRWD1 (glutamate rich WD repeat containing 1)
- HES1 (hes family bHLH transcription factor 1)
- HOXA10 (homeobox A10)
- ICMT (isoprenylcysteine carboxyl methyltransferase)
- IGFBP4 (insulin like growth factor binding protein 4)
- IL1R2 (interleukin 1 receptor type 2)
- KCNMA1 (potassium calcium-activated channel subfamily M alpha 1)
- MUC4 (mucin 4, cell surface associated)
- NME4 (NME/NM23 nucleoside diphosphate kinase 4)
- NQO1 (NAD(P)H quinone dehydrogenase 1)
- NRN1 (neuritin 1)
- PDHX (pyruvate dehydrogenase complex component X)
- PMEL (premelanosome protein)
- PSMB8 (proteasome 20S subunit beta 8)
- RBPMS (RNA binding protein, mRNA processing factor)
- SERPINF1 (serpin family F member 1)
- SNRNP25 (small nuclear ribonucleoprotein U11/U12 subunit 25)
- SNX10 (sorting nexin 10)
- SORBS1 (sorbin and SH3 domain containing 1)
- SPR (sepiapterin reductase)
- STOM (stomatin)
- SUMO3 (small ubiquitin like modifier 3)
- TFF3 (trefoil factor 3)
- TGFBI (transforming growth factor beta induced)
- TIMP3 (TIMP metallopeptidase inhibitor 3)
- TNS3 (tensin 3)
- TOX (thymocyte selection associated high mobility group box)
- TPSAB1 (tryptase alpha/beta 1)
- TPSB2 (tryptase beta 2)
- TUBB (tubulin beta class I)
- VGLL4 (vestigial like family member 4)
